nadide-2529
Homo sapiens, Harmonizome dataset CMAP Signatures of Differentially Expressed Genes for Small Molecules

Set type: small molecule perturbation
Association: gene-small molecule associations by differential expression of gene following small molecule perturbation
Measurement: gene expression by microarray

Increased expression (99):
SIPA1L1, KLC2, CACNA2D1, EYA3, RBFOX1, INE1, CAPRIN2, YY1, SP140, NUP54, KLHL20, PTEN, ALDH6A1, SOX10, PER3, C4BPA, TMEM63A, HSPA2, CCSER2, PLSCR1, SMURF1, TTN, BIN1, CLEC4A, ZNF235,
CASKIN2, ASPH, RBP4, CDH4, CD86, CRLF2, CCL16, SPTAN1, SLC67A1-AS, RIMS3, FTH1, PP14571, SNTB2, ERICH1, SLCO3A1, FABP3, ENO2, TSBP1, DNMT3L, KLHL22, IL1RAPL2, GNG7, ZER1, CTAGE9, ZNF500,
PPP5C, AOAH, TMCC1, MYL4, NOP16, PHF20, PBXIP1, LINC00597, LPP, CNGB3, ZNF280B, PTPN18, EGR2, ACSBG1, ING1, CEP295, LINC00472, CR1, HFE, SEC14L1, IL22, TRO, FUS, H3C8, ACOX1,
IHH, CRYBG2, BORCS6, SPAG8, PARP16, NRP1, EPB41, EPN2, GLRX3, PVR, C1orf159, PPIL2, ZNF778, ZNF688, ZNF185, SPTLC2, ABHD6, KYNU, ABCB6, PRM2, TUBB2B, TNFAIP1, HLA-DPA1, GFER

Decreased expression (95):
- BMP15 (bone morphogenetic protein 15)
- PODNL1 (podocan like 1)
- CDON (cell adhesion associated, oncogene regulated)
- HPS6 (HPS6 biogenesis of lysosomal organelles complex 2 subunit 3)
- MYO15A (myosin XVA)
- STAT5A (signal transducer and activator of transcription 5A)
- CHML (CHM like Rab escort protein)
- NOL10 (nucleolar protein 10)
- GUCY1B2 (guanylate cyclase 1 soluble subunit beta 2 (pseudogene))
- TET3 (tet methylcytosine dioxygenase 3)
- CROT (carnitine O-octanoyltransferase)
- MTMR12 (myotubularin related protein 12)
- FMOD (fibromodulin)
- FHIT (fragile histidine triad diadenosine triphosphatase)
- OPRPN (opiorphin prepropeptide)
- H1-6 (H1.6 linker histone, cluster member)
- UBQLN4 (ubiquilin 4)
- PLEKHG6 (pleckstrin homology and RhoGEF domain containing G6)
- MC1R (melanocortin 1 receptor)
- BTBD18 (BTB domain containing 18)
- CDR2L (cerebellar degeneration related protein 2 like)
- APBB1IP (amyloid beta precursor protein binding family B member 1 interacting protein)
- PPP4R3B (protein phosphatase 4 regulatory subunit 3B)
- SULT1B1 (sulfotransferase family 1B member 1)
- POM121L2 (POM121 transmembrane nucleoporin like 2)
- PRDM12 (PR/SET domain 12)
- FLT4 (fms related receptor tyrosine kinase 4)
- VPS33A (VPS33A core subunit of CORVET and HOPS complexes)
- FGF6 (fibroblast growth factor 6)
- RAB3A (RAB3A, member RAS oncogene family)
- FBXL6 (F-box and leucine rich repeat protein 6)
- FBXO40 (F-box protein 40)
- CORT (cortistatin)
- POU5F1B (POU class 5 homeobox 1B)
- SH3GLB2 (SH3 domain containing GRB2 like, endophilin B2)
- COL19A1 (collagen type XIX alpha 1 chain)
- MOGS (mannosyl-oligosaccharide glucosidase)
- BNC2 (basonuclin zinc finger protein 2)
- PIP (prolactin induced protein)
- PRSS12 (serine protease 12)
- C1orf56 (chromosome 1 open reading frame 56)
- LINC02249 (long independently transcribed non-coding RNA 2249)
- FBXO31 (F-box protein 31)
- SCN10A (sodium voltage-gated channel alpha subunit 10)
- AIPL1 (AIP like 1 HSP90 co-chaperone)
- SPRR2B (small proline rich protein 2B)
- GAA (alpha glucosidase)
- GLRA1 (glycine receptor alpha 1)
- CCDC57 (coiled-coil domain containing 57)
- RNF25 (ring finger protein 25)
- GPX2 (glutathione peroxidase 2)
- PRR7 (proline rich 7, synaptic)
- PBOV1 (prostate and breast cancer overexpressed 1)
- MGP (matrix Gla protein)
- SCGB2A2 (secretoglobin family 2A member 2)
- ACADS (acyl-CoA dehydrogenase short chain)
- RNF39 (ring finger protein 39)
- REPS2 (RALBP1 associated Eps domain containing 2)
- IGFALS (insulin like growth factor binding protein acid labile subunit)
- SLC35F6 (solute carrier family 35 member F6)
- CES3 (carboxylesterase 3)
- KMT5A (lysine methyltransferase 5A)
- ABHD17B (abhydrolase domain containing 17B, depalmitoylase)
- WDR91 (WD repeat domain 91)
- SPTLC3 (serine palmitoyltransferase long chain base subunit 3)
- ALKBH4 (alkB homolog 4, lysine demethylase)
- AIRE (autoimmune regulator)
- CCL27 (C-C motif chemokine ligand 27)
- OR12D2 (olfactory receptor family 12 subfamily D member 2)
- CDH10 (cadherin 10)
- WDR33 (WD repeat domain 33)
- ERCC4 (ERCC excision repair 4, endonuclease catalytic subunit)
- CHRNB1 (cholinergic receptor nicotinic beta 1 subunit)
- SLC9A2 (solute carrier family 9 member A2)
- NRAP (nebulin related anchoring protein)
- SLC66A1 (solute carrier family 66 member 1)
- FCGR3B (Fc gamma receptor IIIb)
- ATG10 (autophagy related 10)
- LGALS4 (galectin 4)
- FBXL7 (F-box and leucine rich repeat protein 7)
- ULBP2 (UL16 binding protein 2)
- PDPR (pyruvate dehydrogenase phosphatase regulatory subunit)
- INCENP (inner centromere protein)
- TESPA1 (thymocyte expressed, positive selection associated 1)
- HAAO (3-hydroxyanthranilate 3,4-dioxygenase)
- KCNK5 (potassium two pore domain channel subfamily K member 5)
- ZNF749 (zinc finger protein 749)
- STEEP1 (STING1 ER exit protein 1)
- CABP2 (calcium binding protein 2)
- POLM (DNA polymerase mu)
- HYAL4 (hyaluronidase 4)
- PICK1 (protein interacting with PRKCA 1)
- APOH (apolipoprotein H)
- MTA2 (metastasis associated 1 family member 2)
- ITGA2 (integrin subunit alpha 2)
